# Ketorolac

Organism: Homo sapiens
Source: Enrichr library LINCS L1000 Chem Pert Consensus Sigs
Set type: genes differentially expressed after treatment with a drug or compound
Resource: https://maayanlab.cloud/sigcom-lincs/#/Download

Up-regulated or higher (245):
KRT15, HPRT1, PRG2, BPI, MMP12, HLA-DRB1, PITPNC1, ACTN1, CHCHD2, LYRM4, DRC9, SATB2, EIF3F, JAG1, UCHL1, PSIP1, AUTS2, CLC, PCNA, STAT3, ITGAM, KRT5, HSPA2, FYB1, IFITM3,
ECHDC3, CHI3L1, VTCN1, LTF, GPM6B, NMT2, PSTPIP1, TNFSF10, PLGRKT, DDIT4, ACTA2, OAT, G0S2, TYRP1, DLST, SPARC, STAP2, PLBD1, DEFA4, FTO, TGFBR3, GNG11, FPR1, PLEKHB1, GPR171,
ANXA1, MPO, CYBA, CEACAM1, TUBA1A, CCL5, GYPC, GZMB, TRAPPC3, CST7, ARG1, EMX2, GGH, SRGN, CCND2, ALDH6A1, RGCC, BHLHE40, NINJ2, SORBS2, RNASE3, COL3A1, PLOD2, IARS2, ADK,
NKG7, SMAD7, LAPTM5, SERPINA3, ADD3, ATP10A, GATM, DDX3Y, TNFAIP3, CDC14B, NFATC3, DHRS3, NDUFB6, PROM1, CLDN10, WWOX, CHL1, SLC44A4, SPP1, FOXC1, ZNF395, ME2, OLFM4, MRPS16, ATP5MC2,
RGS1, ADRB2, GZMH, CRIP1, SCRG1, DACH1, RARRES1, IVNS1ABP, NUSAP1, GPER1, CRELD2, KCNJ15, HSP90AA1, RRS1, MLF1, SORBS1, WIF1, METRN, CRYL1, ERGIC3, ECI2, CYP4F3, GCA, BPHL, BCL2A1,
RASGRP1, CAMP, MMP1, AK4, SERP1, PGAM1, ARHGEF6, NDRG2, CLEC4A, HLTF, SLC1A1, EIF1AY, FKBP11, FOXG1, LCP2, KLF9, MGAM, CCL4, IFITM2, CXCR2, MNDA, ALDH1L1, CXCL8, DLGAP5, SGK1,
GDI2, SORL1, S100A12, FCGR3B, GMFG, STEAP1, CEBPD, MUC5AC, KLF2, ABAT, SMARCA2, RPS5, CIAO3, PPP2R3C, PTX3, CD48, MARCKS, LGALS1, LMO4, SOSTDC1, GLUL, CEACAM8, GOLT1B, FAM171A1, CSRP2,
IL2RG, AQP9, TMEM230, RPL36, ALOX5AP, ENO1, MMP9, PER3, CD59, IL1RN, RCBTB2, MAST3, UBL5, EIF4EBP2, BBOX1, KDM5D, TUBB2A, PER2, LSP1, SLC37A4, CCNA2, SLC25A14, LEPR, HLA-B, IFITM1,
RPS4Y1, RBM3, WIPF1, IFNG, TCN1, EHF, ATP5F1A, MT1F, DUT, HAT1, FCGBP, RTN3, REEP5, TKTL1, GZMA, PAK1, TBC1D5, MMP8, FAM162A, GLYAT, CEP57, CD14, TARBP1, ALDH1A3, RAC2,
P4HA1, TCTN3, FABP7, PDE4B, CTSG, TNFAIP6, LILRA2, TREM1, RBL2, PCK1, IQGAP2, FCN1, DHTKD1, IKZF1, PTGER4, S100A9, ACSL3, MYLK, SLC4A4, LANCL1

Down-regulated or lower (246):
PTPN3, NID1, ARNT2, ZBED2, FUT1, DCLK1, TRIM16, SFN, IDH3A, ZYX, MYL1, KDM6A, CFD, LAMA5, NNMT, APOA1, GRB14, MTCL1, ISL1, ST6GALNAC5, KRT19, C3, MYL2, ELOVL4, TIMP1,
PLAC8, PEG10, C1QB, SLC7A5, NLGN4X, LPAR2, OBSL1, PPL, BST2, SLC12A2, MLLT11, TNNC2, RUFY3, WSB1, DNAJA3, KCNK3, NECTIN3, SASH1, SMC1A, C7, MAP3K9, ACTA1, OPHN1, PPP1R17, SCNN1A,
MB, BCL2L1, RIMS3, GPRC5A, SAMD4A, PBX1, SLIT2, OLFML2A, SYT1, WASF1, UPK3B, SLC38A1, ITPR3, MTRR, SLCO3A1, TTN, OLFM1, RGS16, TOR4A, SHC1, RTN2, TFAP2C, ADCY1, APOB, DEGS1,
SERPINB9, INHBB, DST, CTBP1, LY6E, PCDH17, MGLL, ABCC10, NUP85, NEFH, DES, FASN, SEL1L3, ASS1, MFAP4, TBC1D9, SCGB1D2, HSPB8, COL4A6, DKK1, GDF15, TNNC1, EXT1, BEX1, RET,
NPAS2, SCGB2A1, TRIB3, TTC39A, NVL, AMOTL2, CD55, BIK, RABEP2, ID1, LRP8, GABRE, MET, MICALL1, PRPF4, TES, LGALS3BP, RCAN2, CHRNA3, CSRP3, MAGEA1, VEGFA, CGA, CRABP2, ACTC1,
WFS1, LPCAT1, HOXB6, SNX13, UCP2, ACADVL, NPY1R, HOXC6, BTBD3, PDLIM5, NMNAT2, CD44, SLC34A2, STMN2, NIT1, TNNT1, MYBPC1, L1CAM, EIF5A, OPN3, TRIM37, CNPY3, SRD5A1, GMPR, PLXNB2,
G6PD, CARD10, CLIC3, FBN2, CDR2L, ADGRG2, NMU, SEZ6L2, C2CD5, OSBPL10, ARHGAP29, SLCO4A1, REEP1, GRK5, RGS5, NTS, ALOX15B, MTUS1, WDR45, PAPSS2, KLHL41, MAGEA3, TPD52, SDC1, CARMIL1,
HYOU1, SQSTM1, ELAC2, SLN, UBA1, ZFPM2, EEF1A2, CLU, CHGB, RAPGEF5, RBM6, S100A4, FOXF2, SUB1, SLC19A2, GATA6, SMG7, CKM, TIMP2, HSPB3, TNNI1, NDRG4, RTN1, LIPG, PAFAH1B1,
MYOF, STS, CITED2, TENT4A, KMO, LAP3, COL14A1, CA3, AMIGO2, IGFBP4, NEFM, DDX3X, PIEZO2, SLC30A1, DUSP5, TNFRSF21, CDKN1C, VAMP1, P2RX5, PERP, CXCL2, RND3, GCH1, NELL2, FKBP4,
TPBG, FRZB, PLPP2, KRT18, KYNU, GAS6, ECM1, TMEM158, KRT8, C1QA, BCAM, TFF3, GTPBP2, MEST, SCD5, SLURP1, GAL, PDGFRL, ADIRF, PTGIS, ETS2
